GSE240439 1 V 0 DECITABINE HUMAN
Homo sapiens, Enrichr library RummaGEO DrugPerturbations 2025

Study: GSE240439
Set type: genes differentially expressed after treatment with a drug or compound
Resource: https://rummageo.com/

Up-regulated or higher (519):
SEMA4B, PLCL1, HELZ2, MTX3, S100A10, PRKAR2B, CSF1R, SPIB, CYTH4, SRD5A1, ATP9B, SERPINB1, IFI16, CCDC69, LAPTM4A, NHSL3, STAT5A, PI4K2B, CES1, APH1B, ARLN, LACTB, BTN2A2, CAPN2, PKN1,
RIPK1, IL13RA1, S100A13, PLP2, PLA2G4C, MAGED2, ERMP1, PTPN18, OSBPL11, E2F2, SLC43A2, CORO1B, H3C13, CDPF1, RAB5B, CCRL2, HMGCS1, ITIH1, CREB3L4, MCUB, SLC25A24, HDAC11, PDE4DIP, SMIM14, TEX13D,
CYP1B1, SRGAP2B, H2BC21, LAIR1, CTSS, HES2, ALDH3B1, DPYSL2, TMEM62, DNASE2, PCMTD1, MOV10L1, PCYOX1L, BAIAP2, PNMA5, SPARC, ABCA7, JOSD1, NBR1, GPR158, DAG1, PLCB2, CNFN, FMNL1, FPR1,
GLMP, ASRGL1, ADA2, PLB1, SH3RF2, ARHGAP25, LZTS1, CD209, DNASE1L1, ZC3H12C, MSL3B, TRIM22, INPP5J, B2M, NHSL2, IL1RN, CILK1, IL16, TUBB2A, S100A4, PTPRC, NHLRC3, PAQR8, WDFY2, VENTX,
CR1, SYT12, KCNE3, MFSD6, PBX3, PDGFA, MYD88, ABTB1, PPP1R3E, PER3, EMP3, HIPK3, PFKFB4, TSPAN2, SELPLG, SLPI, CD74, ST7L, ADGRE1, EGFL7, SLC8A1, CLEC3B, CLK4, SSX2B, STX7,
S100A11, CD53, TGFBR2, INSIG1, FGR, MEFV, TRIM66, FCGR2A, SORT1, HMGCR, MINDY1, PLEKHA2, F13A1, LGALS3, BOLA1, SQOR, KCND2, FAM111A, VIM, MANBA, TNNT3, PLD4, PIK3C2B, LEPROT, RECQL,
SEPSECS, DPYD, HOXA13, MAP3K6, TMPRSS13, KLF6, CTSO, ERC2, SYNE3, GOLGA1, GLRX, GAS7, IDI1, S100A12, SREBF2, CD59, FADS2, ITPK1, H6PD, HOXA9, MS4A6A, CD244, PLXNB2, RAB7B, CYP20A1,
OSCAR, CYLD, DRAM1, UBA7, CD79B, XYLT1, DLC1, GNAI2, VAMP4, BHLHE40, ZNF641, TNNT1, GM2A, FAM163A, HSPA2, PPP1R21, ZNF362, MLXIP, DES, F11R, GALC, GPR85, LGALS3BP, SH3YL1, MZF1,
MXD1, RMI2, ADAMTS10, ASCL2, CD84, SLC2A6, GPR65, RAB33B, STAG3, RHOB, POU2F2, RUBCN, SEC24D, SQLE, YPEL5, CARD6, RNASEH1, PILRA, LRRK2, APBB1IP, MSMO1, OLIG1, FDFT1, ANXA4, GSTM2,
KCTD12, AGO4, TXNIP, IFNGR2, BCOR, ZNF319, CSF2RA, ARHGEF40, TNS3, FMR1NB, TRIM7, KIFBP, CAPN3, TRIOBP, SORL1, STING1, TCTA, TMX4, TRPV2, ADGRE5, FCER1G, SUSD6, H2AJ, WASF2, RNF19B,
ZFP36, ECM1, RCBTB2, HACE1, NFE2, SYNGR3, KCNK6, ERMAP, TRIM72, CD68, CHI3L1, UPP1, CD93, GPR146, GPAT2, SSH2, SDCBP, CNOT8, JPH4, GRN, FOSL2, GNS, TSC22D3, RAB3D, CD9,
QPCT, MUSK, ITGB7, PTPN6, MGST3, MMAB, JAK2, ADCY7, DIAPH1, P2RX7, PPP1R3A, HECA, KLF3, GHRL, IDS, ANXA2, CSF1, ITGA6, DAZL, LDLRAP1, SERPINA1, C19orf33, RPP25, RNASE10, KLHDC1,
H1-0, PRMT2, RHOA, PRKAR1A, ANXA8L1, CYB561A3, IDH2, CHMP1B, TACSTD2, LPAR1, VCAN, FAM8A1, TPCN2, MOV10, SGMS2, NCF2, KLF9, TIRAP, CEP44, IQSEC1, CYBRD1, SSX3, TUBA1A, SNX24, TCF19,
FBP1, HSPG2, TYROBP, SCARB2, MACF1, ZNF789, HLA-B, CCNA1, BMF, SLC4A3, ITGAM, BTN3A1, ENHO, MYO1G, KIF3C, ARL2BP, SAMHD1, FTH1, KATNAL1, B4GALT1, SANBR, IFI30, ATP2B4, TMEM14C, SLC24A4,
NPAS2, TBC1D2, CLEC12A, HDAC5, C3, CTSH, SNX20, TLR1, TPM4, PXDN, ANPEP, HSD17B11, TPST1, RASA4, ARFGAP3, TEP1, SLC2A3, HVCN1, ARID3B, TNFRSF4, GAB2, DOCK11, MYO7B, PRCP, EDEM2,
SLC7A7, LILRB4, CYP51A1, BTG2, RIPK3, JUP, MYO1F, ARHGEF18, NPC1, MPEG1, KLF7, BNC2, TIMP2, NLRP1, COLEC11, PTGER4, TNFRSF9, EXO5, KLHL24, SPINT1, PTK6, PTX3, NHS, TKTL1, IGBP1,
MYBPH, MTHFR, LDLR, ANXA5, BRME1, DDIT4L, RHOBTB2, IL17RA, SSX2, HACD4, HCAR3, ABHD2, IL4I1, MDFIC, RPS27, ANKRD44, NIBAN2, TMT1A, CPQ, GTF2IRD2B, KLF11, TIMP1, GLIPR1, WDR91, PLXDC2,
HDAC6, C11orf21, FLT1, RCSD1, TEX13C, TMEM71, ITGAL, SLC25A45, SLC66A3, C1RL, PLD2, AP1G2, ADRB2, SMARCD3, MARCHF2, PASD1, IL10RA, EPM2AIP1, SC5D, ZNF836, PHF11, BNIP3L, CRTAP, PNRC1, FMNL3,
DGKA, ECSCR, LONP1, NFE2L3, LOXL3, CREB3L2, NFKBIZ, C19orf38, RBM47, AP1S2, FCGR2B, HLA-E, CUEDC1, CFLAR, SH3BP5, ARHGEF11, SOAT2, HCK, RALB, CYBB, TDRD6, LPO, HEXB, ST3GAL5, DUSP10,
SFTPA2, SLC68A1, CUL9, GSN, USP48, IRF5, SPTLC2, FLNA, CHGB, NCF1, MYO15B, SH2D3C, THBS3, ACSS2, NFKBIA, CFP, OPN3, ANXA6, CD101, MMP17, BTN3A3, RSPH3, MPPE1, PTPRE, DNAJC4,
SH2B3, SLFN11, PRSS36, HSD3B7, PECAM1, NFKB2, DISC1, TRAF3IP3, TP63, SESTD1, CHFR, CCR1, ASAH1, CCL4, DAPP1, HGSNAT, GDI1, LY86, KCTD7

Down-regulated or lower (807):
PTPN7 MRPS5 HIRA CENPV IWS1 SURF4 GCSH RPL5 UMPS GPS1 TFAM BLMH CNBP EIF4G1 GAPDH PRMT5 PSMC3 MRPS7 ATP1A4 CS DPH2 PLEKHB2 NOP58 RBM17 STOML2
NOM1 UTP11 UFD1 TRIB3 PRTN3 KARS1 SPRED2 SRRM1 MRPL32 STIP1 MIX23 DDB1 GNPDA1 SNRPD3 MRPL35 SELENOI GARS1 CCT2 RRP12 CXXC5 NAA25 EIF1AX PGK1 TRA2A ANP32A
CCND1 PLD6 YTHDF1 DHX9 TXNL4A PRPF8 CBX3 ANAPC5 GLUL MRPL9 UTP20 FZD4 NUTF2 HSP90B1 NAT10 MCM7 PIM2 ACO2 CHORDC1 SLC25A5 PSME3 SNU13 VTA1 CLNS1A DDOST
ADSL RBM12 SORD SLC25A19 UBAP2L DENR PALS2 LAS1L CRACR2A HMGB3 MATK GTPBP4 POLR1F UBQLN4 C12orf43 NSUN2 IPO4 HNRNPL SATB1 EFTUD2 DNAJA2 PSMA4 PTPRN2 AKIRIN1 UCHL5
DPM1 TEX10 DNAJC8 USP39 DDX1 PSMC6 SEH1L PAICS PEBP1 EIF4E CCDC138 ARIH2 PSMC1 NPM3 ISG20L2 SND1 ADRM1 PRPS1L1 LARS1 PSMA5 DNAAF2 SART3 MYC RNF138 GPATCH4
CIAO1 LARP1 TOMM22 PDCD2L EEF2KMT BCLAF1 PSAT1 GTF2H3 LYAR NCOA5 MYBL2 H3C13 EIF4G2 ANKRD16 TFDP1 PHGDH SSRP1 RAN PPIA B3GALNT2 ACACA GFM1 ZNF668 SHANK1 ZNF48
TOMM6 PHB2 SRMS MYO10 PSMB3 DCTD PRPF31 PDCD2 RPL22L1 DLGAP3 SERBP1 CCT8 CACNA2D4 MAK16 COG2 GRB10 PSMD6 SLC39A14 SYNCRIP TRIM14 ACOT7 SNRPC RPF2 TUBB BRIX1
MEX3C TXNL1 NIP7 FLAD1 CHCHD3 NSMF EEF1E1 SFXN1 FAM216A LDHB PSMD8 CTPS1 SLC2A1 ABCA1 EBNA1BP2 RUVBL1 PGAM4 PPP2R5E RNPS1 MTHFD2 ECSIT FAM162A PDHA1 CYCS NOP16
TOP1 CEBPZ PEX19 PRDX5 HSPA5 ADGRA3 MEX3A MYLIP MAPKAP1 BZW2 BCAS2 HNRNPA3 SF3B4 RPIA DROSHA TTC27 SUCLA2 CDK4 GFI1 RBM28 NOMO1 LDHD ARHGDIB MTX2 HSP90AB1
ETF1 UNG PTGES3 PSMD13 PES1 ACBD6 YBX3 EXOSC3 NUP42 SHMT2 LANCL2 XRCC6 CPSF6 JAGN1 UBE2D3 TARDBP HSP90AA1 PDCD7 AHCY AARS1 ODF2 HDAC2 INTS13 JMJD4 ARF1
SLBP SET ILF3 TTLL12 TRMT44 PFKM PWP1 NUDC HDDC2 RPL7L1 NLN PPP2CB NAA50 MAPK9 GEMIN5 MSH6 PSMB4 MIURF ADISSP ZNF664 HDGF FKBP3 RUVBL2 DDX56 WDR77
SF3A3 UTP14A ANP32B NAA15 AKAP1 DCAF13 EMG1 ATP5F1A PPAN-P2RY11 TYMS GOLGA8N KHDRBS1 SKIC8 LRPPRC CIAO2A MCM6 IRF8 NOP2 MLST8 MPHOSPH10 TPI1 HSPA14 ATP5PB TALDO1 PUS7
ACLY FARP2 GCN1 SOD1 NAE1 AK2 AHSA1 TXNDC5 RPL6 THAP4 CCNK GRPEL1 NOB1 SMG7 PSMF1 DDX46 FAH WDR43 DNAJC11 CDK12 CSPP1 KATNAL2 IFT57 RRP8 LETM1
BFAR ELAC2 DDX10 HMGB1 TPM3 UBE3A AMMECR1L SDAD1 CTSC PNLIPRP1 CHAC2 KDM1A CIMIP2B PITRM1 NME1 SLC39A3 LTV1 DDX24 UCK2 SMYD5 CHST4 PDCD11 MRPL3 SLC7A1 CERS2
CDC25A SUMO1 PTMA CCDC86 TM7SF3 SNRNP200 NAP1L4 SLC16A1 PHACTR3 ADNP2 TSR1 UTP18 TMEM183A CARS1 RFT1 ATXN10 LIN9 GPT2 EIF3C SRP19 AATF PSMD7 RAB4A GAN COL27A1
MRPS2 TRERF1 TOMM34 TBL3 DHX15 DCUN1D5 ILF2 LOC112694756 RTCB SUPV3L1 RRP15 PRPF19 TERT RPTOR NDUFS1 ORC3 FTSJ3 TTC5 NAMPT DESI2 PPP2R2D WDR12 PEX5 NDUFB10 RCL1
FAM120A RPS26 COASY RBM19 HSPD1 SRSF1 IVNS1ABP WAPL SSBP1 XPO6 SLC3A2 EIF3B HNRNPM PSMD4 HNRNPR MRPL12 PLK1 EIF4A1 MDH2 IFRD2 HSPA4 MKRN2 TUFM TARS1 FBXO22
CACYBP CLTCL1 C1QBP CDV3 RAB7A RFLNB P4HB GRWD1 C9orf78 RBM39 EIF2S2 SMARCA4 ANKLE1 THOC5 DNAJC19 MRPL21 MARS2 RPS5 DAXX SF3B2 PFKFB3 FXN PDIA4 VCP ATG3
FKBP4 ZPR1 POLR1A SLC35B1 CUL3 DAD1 SUPT16H MBTPS1 SFSWAP AGO2 BZW1 HSPA9 TWNK SLC7A5 SEPHS1 POLR1B NOP14 POLR3E PSMB1 UBE2V2 DNAJA3 PSMG1 GTF3A TFB2M SF3B3
RAB8A PALM2AKAP2 PARP1 ECHDC1 HNRNPK DNAJC2 RAD23B ALYREF CDC20 NFIX THRAP3 ELOA EIF5B UBA2 GART SLC7A2 PRDX1 C8orf33 UBE2O ARID1B MRPL18 GTF2F2 PCBP2 OGFOD1 PAF1
ERCC2 UTP4 GET3 TESC GUF1 UBE2G1 HEATR1 RCC1 PIK3CG IARS1 PHB1 PSMD14 NDUFAB1 NR2F2 SLC36A4 RABEP1 TRUB2 URB2 VDAC1 GTSF1 NDUFS5 MRPS18A YTHDF2 ERAL1 MIMS1
TRAF3 APP ACOX3 PSMB2 REXO4 NOL10 TNRC6A CWC25 SNRPD2 NPR2 LZTFL1 NPRL3 IARS2 REPS1 MRPL47 EIF3J DDX47 CKS1B ATP13A1 SLC43A3 WDR46 CARS2 NMT1 TUBA4A AK6
MPHOSPH6 GOT2 ST13 OXNAD1 MRPS15 EIF3I FARSB ANAPC1 PPIL1 UBE2N HOOK2 NOL11 YLPM1 MTERF4 M6PR NSA2 CCT4 MARS1 CCAR2 EIF5 ALG3 SRFBP1 C11orf58 TIMM44 KPNB1
COQ2 AASDHPPT NDUFA5 AURKA RTF1 PNO1 RBMX ABCF1 YWHAQ LDHA FASTKD2 TRA2B LONP1 CUL1 DPAGT1 PKM PACRGL NOLC1 SBNO1 TBCD TIMCC PSMD3 CLINT1 RCC2 LAPTM4B
ALDH18A1 USP32 PPP5C RWDD4 POLR2D WDR3 SRRD FAM107B BUD31 RNF181 URB1 HBS1L CWC27 LMNB1 AFG3L2 CARM1 BCCIP BMS1 GOLT1A WT1 SSB LRRC59 PPA1 NPM1 POLR1E
LDLR SACM1L SFXN4 ZC3H15 ENO1 STC2 NUP93 VAPA SLC29A1 LSM14A ZDHHC3 ERGIC1 GNL3 RNASEH1 DDX51 ACSL5 TANGO6 PTPN11 DDX41 TCP1 LGALS12 PSMD2 PFDN4 NCAPD3 PPIF
MYBBP1A TRAP1 DNTTIP2 COPS6 ACTN1 DNAJA1 EIF2B5 MRPL37 SRSF2 MFN2 MTCH2 GATAD2A ESF1 RRP7A SLC25A32 AK4 PNPT1 RPE EARS2 NCS1 DHX33 TGFBRAP1 HARS1 HNRNPDL PPP4R2
NASP HGH1 HNRNPU SFPQ PSMD11 BCAT1 BEND3 IPO5 PUM3 DNAJC5 ATP5MK CSDE1 TSLIG3A TOR1A METTL16 DNAAF5 SNRPA1 PIK3R2 PLIN4 XPOT ACOD1 NUP50 SUCLG1 TRIM28 CEP41
SCARB1 DDX49 ENOPH1 CHD4 PRR7 ATP5F1B MEMO1 YBX1 CCT3 SDHB SMARCC1 COQ3 NR1D2 DHX30 DDX18 TIMM21 STOX2 UBE3C COPS7B IMP4 QTGAL XPO5 ISCA1 PCCB UBE2G2
MCM4 FUBP1 WARS1 FNBP1 CCT6A FAM168B FARSA SLC38A5 UPF3B RRP1B EIF2B3 ATF4 MRPL11 CKS2 GLRX3 PRMT1 SRPK1 BATF3 DUSP2 TCOF1 PKP4 TYW1 PSMA3 CCT7 MRPL20
MTHFD1L SPART ABCD1 MCM3 ELAVL1 CCT5 DKC1 TNS1 SLIRP SLC35F2 RUMY3 TIMM8A RPL26L1 MIPEP HSPE1 EIF3A NOP56 UBE4B FEN1 MBTD1 ZBED4 GET1 HNRNPH3 GSPT1 NONO
DDX55 CCDC47 HSPH1 PGAM5 NOL8 SLC1A5 YWHAG YWHAE MAEA MRTO4 NUP188 HNRNPC G3BP1 DDX3X PAK1IP1 LARS2 HAX1 TAF5L MTHFD1 HDAC3 TOMM20 YARS1 GNL2 HSPA8 PRPS2
PA2G4 SLC25A21 NARS1 ST3GAL4 AGPAT5 GDF11 STRBP
